Set: Viral cardiomyopathy C0264797 human GSE4172 sample 384
Species: Homo sapiens
Database: Enrichr library Disease Perturbations from GEO
Study: GSE4172
Set type: genes differentially expressed in disease samples or models against controls
Resource: http://www.ncbi.nlm.nih.gov/geo/

Up-regulated or higher (373):
LRRC2, PNRC2, HEXB, PDLIM1, SRL, HNRNPA1P10, ADA2, CD99, KDM5D, MMADHC, VDAC3, GLRX, MORF4, GTF3A, CALM1, PRKAR1A, ASAH1, EIF1AY, PSMB5, PRDX3, GDI2, LCLAT1, HIGD1A, SH3BGR, ITGB1BP2,
UBA3, NAA20, CAP2, CREG1, APOD, HSP90AB1, ANKRD1, MYBPC3, RAN, AP3S1, NBPF10, AKR1B1, NARS1, BEX3, MXRA7, UQCRH, FLNC, ACADM, PRDX1, REEP5, AGL, CSDE1, ALDOC, TTC19, RCAN2,
CD63, CD81, PROS1, HSPA5, MOAP1, DPYSL2, SMYD1, HSP90AA1, ITGAV, AUH, RBPMS2, ACTN2, SGCG, STAU1, EIF3CL, NORAD, EIF4A2, SORBS2, SVIL, DKK3, GPNMB, XIRP2, VDAC2, PHYH, SPCS2P4,
LTAP1, SLC25A5, ST13, ISCU, SLC25A3, CYC1, LTA4H, MAT2B, ACTB, OIP5-AS1, SYNM, RBM24, UGP2, OAT, TMEM59, EIF3E, CSRP3, HERPUD1, SEC31A, MLH1, LIMCH1, OXCT1, ARL8B, ADH5, NDRG4,
CRYM, ATP1A2, CTSL, ARPC1A, HACD1, PTTG1IP, NPTN, LRRC47, PPP1R14C, BTBD1, AIFM1, EIF4H, VBP1, HLA-DRB1, APLP2, TENM2, PPM1K, STARD7, RGS5, NFIL3, MYH10, SEC11A, FASTKD1, DRG1, TMEM230,
SEPTIN2, PGM1, LAP3, PGAM1, IDH3B, PSMA6, HLA-A, EEF1B2, CCNI, RPS4X, MYH6, LBH, ANKMY2, OXA1L, SBDS, SNX3, PCOLCE2, CALM2, PPP1CC, FABP3, ECHS1, NCOA4, IER2, ATP5F1C, ALDH9A1,
GYG1, ACAT1, LDHB, ANAPC13, YPEL5, NAP1L1, XIRP1, SEC31B, QARS, PDHB, UNC45B, MLLT11, ATP5F1B, NIPSNAP3B, TM9SF2, DLD, MORF4L1, MYOM1, RPL3, TAX1BP3, S100A8, ATRAID, RBBP7, GBE1, ASNSD1,
CHCHD3, CAPZA2, KLHL41, GADD45A, ODC1, NBPF15, ARF4, ADI1, TERF2IP, NDUFS2, GCOM1, RAC1, TMBIM4, MYOM2, PCMT1, TCP1, TNNI3, LAPTM4A, RPS4Y1, NPY6RP, MYH7, CYB5R1, XPR1, ATP5PB, PSMG2,
SRPX, FAM177A1, SLC25A20, INPP5A, COX7A2L, MTCH1, NEBL, CCT4, ECI2, RHOA, PPP2CB, CCN1, NEK7, CTSB, HNRNPK, ACTA1, SRP9, PNRC1, CNBP, CIRBP, COQ10A, RPL31, DNAJB6, NDUFA9, GPI,
ACTR10, MPC1, UQCRFS1, RPS6, RAB21, SOD1, KIFAP3, RAB1A, FOS, LOC101927990, LOC100506948, ACTG1, PEBP1, ARHGEF6, LMOD2, NDUFV1, MTCH2, HK1, MRPL3, PDHA1, HSPB8, GOT2, GEM, MYL12A, DHX15,
PSMC1, RPLP0P6, EIF1, STRAP, PJA2, PTGES3, ATXN10, IARS2, ATP6V1D, TPI1, KARS1, VCL, PAIP2, PAM, PSAP, ATPAF1, SDHA, MYH7B, PSMD8, RTRAF, CFL2, MT-CO3, DYNC1I2, ZNF106, VDAC1,
HADH, HMGN2, PPM1B, GPD1L, HSPA1A, EGR1, THAP12, CD59, ENO3, CHMP3, GNPAT, GSTM3, RNPS1, NNT, TIMMDC1, SPCS1, EEF1A1, LDB3, SMPX, GHITM, GPX3, EFR3A, LDHA, TPT1, NDUFB5,
EEF1G, FHL1, EEF1A1P9, IER3, FBXL5, TSG101, ALDH2, UQCRC2, GABARAPL3, TXNIP, GJA1, PSMC6, PITPNB, ARL6IP5, COPS5, SPPL2A, KIAA0232, ALAS1, YWHAQ, NIPSNAP2, TAF7, PSMA4, MRFAP1, KIAA1191, KLHDC2,
AP2M1, TYRP1, RPL9, DSTN, ATP6V1E1, TMEM116, MDH1, DDX1, NPM1, SDHAP1, GTF3C6, TMEM50A, SUCLA2, ETFA, TPM1, MAGED1, PPP1R3C, BLCAP, PTP4A3, SUCLG2, MRPS21, STYXL2, MYL12B, GABARAPL2, RPL4,
ZFAND5, COL21A1, CS, AMZ2, NEAT1, PSMD14, ISOC1, PARK7, PKIA, SMYD2, NGRN, GPRASP2, RABGGTB, HSPA8, GOT1, PDHX, IDH3A, EIF3H, H2BC21, LPL, SF3B1, PSMA1, RGPD8

Down-regulated or lower (227):
A2M, ACADVL, ACSL1, AFG3L2, ALDOA, ART3, ATP5F1D, ATP5F1E, ATP5MC3, ATP5ME, ATP5MF, ATP5MG, ATP5MK, ATP5PF, ATP6V1F, B2M, BANF1, BOLA3, BSG, C12orf57, C15orf61, CAV1, CDH13, CDK2AP1, CEBPB,
CFD, CHCHD10, CHCHD2, CIAO2B, CKM, CMC1, COCH, COPS9, COX17, COX4I1, COX5A, COX5B, COX6A2, COX6B1, COX6C, COX7A1, COX7A2, COX7B, COX7C, COX8A, COXFA4, CRIM1, CRYAB, CST3, CSTB,
CYB5A, CYB5R3, CYSTM1, DBI, DBNDD2, DYNLL1, DYNLT1, ECHDC3, EEF1A2, EIF3K, EPAS1, FAU, FTH1P5, FTL, FXYD1, G0S2, GALNT16, GAPDH, GNAS, GNG5, GPX4, H3P6, HADHB, HBA1, HBB,
HMGCS2, HMGN3, HNRNPH1, HSPB1, HSPB2, HSPB3, HSPB7, ID1, IFITM2, IFITM3, IRX3, KCNJ2, KLHL31, KTN1, LGALS1, LGALS3, LOC100505584, LOC100505937, MAP3K5, MB, MICOS13, MIF, MRPL34, MRPL41, MRPL53,
MRPS24, MT-CO2, MT-ND2, MT-ND4, MT1E, MT1X, MT2A, MYL2, MYL3, MYL7, MYL9, MYOZ2, MZT2A, MZT2B, NAA38, NAXE, NDUFA1, NDUFA11, NDUFA12, NDUFA13, NDUFA2, NDUFA3, NDUFA6, NDUFAB1, NDUFB1,
NDUFB10, NDUFB11, NDUFB2, NDUFB4, NDUFB9, NDUFC2, NDUFS7, NDUFV3, NIBAN1, NME7, NOP10, OAZ1, OST4, PDK4, PGAM2, PHPT1, PIGP, PLCXD3, PLN, PLPP3, POLR2I, POLR2J, POLR2L, PPBP, PPP1CB,
PRDX2, PRR34-AS1, PSMB6, PTGDS, RAB13, RASD1, RASSF3, RBX1, RPL10A, RPL13, RPL13AP6, RPL15, RPL17, RPL19, RPL21, RPL23A, RPL24, RPL26, RPL27, RPL27A, RPL28, RPL29, RPL30, RPL32, RPL35,
RPL36, RPL37, RPL38, RPL39, RPL41, RPL8, RPS11, RPS13, RPS14, RPS14P3, RPS15, RPS16, RPS18, RPS19, RPS2, RPS20, RPS23, RPS27, RPS27L, RPS28, RPS29, RPS3A, RPS5, RPS7, RPS8,
RPS9, RYR2, S100A1, SELENOP, SH3RF2, SMIM26, SNHG6, SPARCL1, SSR4, TBCA, TIPARP, TMA7, TMEM258, TMSB10, TNNC1, UBA52, UBB, UBC, UBL5, UGT2B4, UQCR10, UQCR11, UQCRC1, UQCRQ, XIST,
YBX1, YWHAE
